Drospirenone_HS-578T
Homo sapiens, Harmonizome dataset Tahoe Therapeutics Tahoe 100M Perturbation Atlas

Drospirenone perturbation in HS-578T cell line (Tahoe Therapeutics)

Set type: drug perturbation
Association: gene-drug perturbation associations by differential expression of gene following drug perturbation
Measurement: gene expression by RNA-seq

Increased expression (100):
COL6A3, IGFBP3, MYH9, EEF2, VEGFA, PLEC, ITGA5, SERPINE1, TNIP1, BHLHE40, TRIO, CALR, LOC112694756, FLNA, FTH1, HLA-B, TMSB4X, SLC6A6, APP, COL7A1, SMAD3, RPL3, HLA-C, YBX1, LDHA,
MT1X, UBR5, PTTG1IP, SOD2, TRAM2, HNRNPA2B1, ATP13A3, CAMTA1, MED15, HNRNPA1, CNOT12, SRRM2, ITGA3, NUMA1, CD59, TNS1, NFE2L1, FN1, PPP1R18, KDM3A, SREBF2, EIF4H, NONO, HYOU1, NFKBIZ,
RAD21, NCOR2, P4HA2, EEF1G, SHB, DDIT4, JUN, CAVIN1, ITPR3, AHDC1, ANXA2, GRB10, SLC2A1, SUPT5H, MAP4K4, SDC2, CABIN1, RERE, CPNE1, ACTN1, HNRNPH1, CAP1, AP2M1, COL4A1, YWHAQ,
ADM, B2M, COPG1, HSPA8, SEPTIN2, SF3B1, SFTPA2, SLC39A14, CEP250, OPTN, ARRDC3, PABPC1, PRKAR1A, APOL2, CCDC9, FDFT1, UBR4, OGA, HRNR, ADAM17, MSN, DYNC1H1, PPP1R15A, NAV2, HIVEP2

Decreased expression (100):
GAPDH, COL1A1, CDH13, CD44, SPARC, PSD3, VIM, ITGA2, GBE1, NKAIN3, CXCL8, PLOD2, ZBTB20, FNDC3B, EXT1, TGFBI, DPYD, HSP90B1, FBN1, LIMS1, TIMP3, TRPS1, ADAMTS6, VCAN, STC1,
HSPA5, ALCAM, COL1A2, MAP4, ASPH, GOLGB1, TMEM158, SEMA5A, RBMS3, P4HB, LOX, MTDH, ZSWIM6, GLIS3, SLC4A7, NALF1, MAGI2, IER3, EFNA5, INHBA, MBNL1, EGFR, PDE4D, JARID2, RPS8,
CLMP, LTBP1, VPS13B, RPS2, IL6, HMGA2, PTK2, ADAM12, IL6ST, FOXP1, RUNX1, SUPT3H, NAMPT, SLC38A2, CNTN5, TM4SF1, NR3C1, ANKHD1, RABGEF1, HSP90AA1, TFPI, FBXL13, PDE10A, COL3A1, EDIL3,
NRP1, ERRFI1, SERPINE2, GOLGA4, CALD1, ABI3BP, ITGB1, ANKRD12, PDIA3, DCBLD2, VMP1, RAB2A, CDK13, UBE2E2, OXR1, ZFPM2, POTEF, ATXN1, TTC3, SRGAP1, BBS9, LRRFIP1, HYCC1, ANTXR2, IARS1
